Organism: Rattus norvegicus
Source: Enrichr library DrugMatrix
Set type: genes differentially expressed in rat or human cells and tissues after a compound
Resource: https://ntp.niehs.nih.gov/drugmatrix/

Up-regulated or higher (377):
Aadat Aasdhppt Abat Abcb11 Abcc2 Abcc6 Abhd14b Abhd2 Acaa1b Acaa2 Acadm Acads Acd Acp2 Acsl1 Actr6 Adi1 Adora3 Adsl Adss2 Adtrp Agxt2 Ahcy Akr1a1 Akr1c14
Akr1d1 Alas2 Alb Aldh3a2 Amacr Ankrd10 Aox1 Apoa1 Apoa5 Apoe Arf5 Atad1 Tat Atp5mc1 Atp5mc2 Atp5mc3 Atp5mf Atp5pb Atp5po Atp6ap2 Atrn Azgp1 Babam2 Bag6 Bcas2
Bckdhb Bhlhe40 Bmp1 Bola1 Bola3 Bri3 Btg2 C1qa C1qc C4bpa C4bpb Calm2 Calm3 Camk1 Canx Cbs Ccl6 Ccs Cd1d1 Cd48 Cd53 Cd63 Cdc50a Cdh17 Cdipt
Cebpa Cela1 Cept1 Ces1c Cfi Chac1 Churc1 Cldn3 Clec4f Clpx Clu Cmpk1 Cnn3 Comt Cops9 Copz2 Cox5a Cp Cpn1 Cpq Cpt1a Cpt2 Crem Crot Csad
Csrp1 Ctbp1 Cth Ctsc Ctsd Ctss Cxcl12 Cxcl9 Cyb5a Cyp2a2 Cyp2c11 Cyp2c22 Cyp2e1 Cyp2f4 Cyp3a18 Cyp3a23-3a1 Cyp7a1 Dab2ip Dars1 Dcxr Ddc Ddx27 Depp1 Dhtkd1 Diaph1
Dmgdh Dnajb9 Dpyd Dpys Dstn Dus1l Ebp Ebpl Echs1 Eef1e1 Eif2s3 Etf1 Fabp1 Fabp7 Fads1 Fasn Fbl Fbp1 Fbxo9 Fkbp1a Fn3k G0s2 G3bp2 G6pc1 Gamt
Gc Gcgr Gckr Gdi2 Gemin2 Gfm1 Gjb1 Glb1 Glod5 Gls2 Gne Gpbp1 Gpr21 Grpel1 Gstm1 Gsta3 Gtf2b Guk1 Gusb Gypc Hadhb Hao2 Havcr1 Hck Herpud1 Hibadh
Hmgcs1 Hnrnpa1 Hnrnpk Hnrnpm Hoga1 Hp Hrg Hsbp1 Hsd17b10 Hsd17b2 HSD3B Hsd3b7 Hspa5 Hspe1 Ifrd1 Il1rap Insig2 Isca2 Itih3 Jtb Pnp Kynu Lamp1 Lamp2 Lcat
Ldhal1 Lgals8 LOC120101643 LOC498277 LOC679725 Maf1 Maob Map2k1 Map2k5 Map4k3 Mbl1 Mfsd2a Mlycd Mpc1 Mrfap1 Mrpl11 Mrpl15 Mrps23 Mrps33 Msmo1 Mst1 Mtarc1 Mxd4 Naxd Ndfip1
Ndufa10l1 Ndufb10 Ndufb11 Ndufb2 Nek6 Nfe2l2 Ninj1 Nipsnap3a Nit2 Nlrp6 Nme6 Nnt Nop53 Npc2 Npm1 Nr1h4 Nr3c1 Nt5e Nudt7 Oaf Otc P4hb Pah Pawr Pbld1
Pck1 Pcyt2 Pdcd2 Pdia3 Pdia4 Pdia5 Pecr Pgk1 Pgm1 Pgrmc1 Phb2 Plac8 Plekhb1 Plg Pmm2 Pnrc2 Pon2 Popdc2 Ppp1r3c Prdx4 Prelid1 Prkag1 Prr3 Psme2 Ptger3
Puf60 Rab29 Rab6a Rack1 Raly Rbm8a Rcbtb2 Rcl1 Rdh11 Rdh7 RGD1565889 Rida Rnase4 Rnasek Rnaset2 Rnf130 Rpl10 Rpl10a Rpp14 Rps19 Rps6 Rpsa RT1-Da Sc5d Sdf4
Sdhd Sds Sec11a Sec24b Selenbp1 Selenof Selenop Sephs1 Serpina11 Serpina3c Serpina3m Serpind1 Sh2b1 Shfl Sigmar1 Slc10a1 Slc22a1 Slc25a10 Slc25a20 Slc25a25 Slc27a2 Slc2a2 Slc38a2 Slc38a4 Slc6a13
Slco1a1 Smim14 Snrpel1 Snw1 Sod1 Sod2 Srsf11 Ssna1 Ssx2ip Suclg1 SULT1C1 Sult1e1 Sult2a1 Sypl1 Tcp1 Timm13 Timm23 Tm4sf4 Tm9sf1 Tmed2 Tmem14c Tmem183a Tmem205 Tmem223 Tmt1a
Tor1a Tpcn1 Tprg1l Tram1 Trim27 Trim5 Trir Tsc22d1 Tsen15 Txn1 Txnip Tyrobp Ube2b Ubr7 Ugp2 Ugt2b15 Uqcrc2 Vdac3 Vkorc1 Vmp1 Vps29 Vps4a Vtn Wbp1l Wbp2
Zfp260

Down-regulated or lower (223):
Aldh6a1 RGD1565157 Faap24 Fam120a Rab5if Rpl39 Ubl3 Katnbl1 Ivd Alad Rpl23 Tmem97 Rbp1 Cdo1 Etfb Lypla1 Gch1 Haao Rnls Adh1c Prdx1 Rab38 Tmed7 Tnfsf12 Luc7l2
Dgat2 C5l1 Rps8 Dusp2 Rpl35a Apoa2 Mrps5 Nipsnap1 Rpl29 Avpr1a Rexo2 Tst Pxmp2 Psmb4 Mdh2 Yipf1 Rmnd5a Stmp1 Banf1 Ca3 Sptbn1 Marf1 Rps3a Psmc4 Arhgap21
Fgb Cpeb4 Rbis Mbd3 Rai14 C1qbp Baz1b Eif2s2 Acadvl Tsku Ang Rps11 Shmt2 Nme2 Tpsb2 Psmd13 Fahd2a Prodh1 Gchfr Grhpr Cdh1 Abca8a Samm50 Vps51 Sqor
Mrps35 Glul Mcrip2 Lamtor1 Cxcl1 Atp6v0b Pabir1 Ndufb8 Hmga2 Arl1 Rnf128 Tpt1 Psmc2 Ctsh Spns1 Sult1a1 Ran Kdelr2 Sdc2 Rpl32 Ndufa3 Msrb1 Mif Stt3b Serpina3n
Prkd3 Osgin1 Smad5 Ppp4r3a Reln Nsun2 Lrp1 Fth1 Tbca C9 Hypk Mgst1 Cisd1 Tmem256 Ftcd Gnmt Atp5f1a Uqcc2 Psmb3 C3 Amfr Adnp Mat1a Baat Rpl6
Slc22a7 S100b Rrp7a Wfdc2 Sars1 Taldo1 Fmo1 Ammecr1l Serping1 Itpa Cyp51 Adhfe1 Tmem176a Rps15 Sdhb Itih4 Cuta Pts Kcna2 Tnfrsf1a Slc19a2 Tgoln2 Aspg Mrpl16 Cideb
Nme3 UGT1A6 Tnf Acp3 Reep6 Mavs Acsl4 Gldc Apoc1 F5 Ibsp Sert1 Marchf6 Serp1 Adra1b Mtss1 Mgmt Pfkfb1 Fetub Usp5 Kmt2b Pon1 Prodh2 F10 Ubqln4
Gdf15 Cyp2c6 As3mt Hspa8 Proc Nptxr Rps17 Sap18 Pklr Mtarc2 Abcb6 Mat2b Numb Kat2b Rarres2 Ghdc Pigu Tacr1 Trpm7 Araf Fbxw5 Hspb3 Ppa1 Cct2 Rps10
A2m St3gal6 Acadl Trap1 Asic3 Cyp1a2 Ldha Ndufs2 Pc Acox2 Pgap6 Trappc6a Hadh Gbe1 Bach1 Ndufs7 Ywhag Dhrs1 Ttn Nrep Sparc Ufsp2 Spp2

Gene set: Cetylpyridinium Bromide-16.5 mg/kg in Water-Rat-Liver-0.25d
